Organism: Homo sapiens
Source: Enrichr library RummaGEO DrugPerturbations 2025
Set type: genes differentially expressed after treatment with a drug or compound
Resource: https://rummageo.com/

Up-regulated or higher (1602):
AACS, AAK1, ABAT, ABCA3, ABCA7, ABCD1, ABHD17C, ABHD8, ABLIM2, ABR, ABTB2, ABTB3, ACAA2, ACACB, ACAP3, ACD, ACO1, ACOX2, ACOX3, ACSF2, ACSM4, ACSS1, ACTG1, ACTN1, ACTN4,
ACTR3, ACYP2, ADA2, ADAM15, ADAMTS5, ADAMTS7, ADAMTS9, ADAMTSL4, ADAMTSL5, ADARB1, ADCY1, ADCY4, ADD1, ADGRA2, ADGRE5, ADI1, ADIPOR1, ADPRHL1, ADRB2, AFF1, AFF2, AGA, AGAP3, AGPAT3, AGRN,
AGTPBP1, AGTRAP, AHNAK, AK2, AKNA, AKT3, ALAS1, ALCAM, ALDH3B1, ALDH4A1, ALDH9A1, ALOX12B, ALOX5AP, AMDHD1, AMPH, ANGPT4, ANKH, ANKLE1, ANKRD10, ANKRD23, ANKRD27, ANKRD35, ANKRD44, ANLN, ANO8,
ANP32E, ANPEP, ANXA2, ANXA4, ANXA5, ANXA6, AP1M1, AP1S2, APBA1, APBB2, APLN, APLP2, APMAP, APOBEC3B, APOLD1, APP, ARAP3, ARFGEF3, ARHGAP17, ARHGAP26, ARHGAP30, ARHGAP33, ARHGAP45, ARHGEF10, ARHGEF10L,
ARHGEF18, ARHGEF2, ARHGEF25, ARHGEF28, ARHGEF40, ARHGEF7, ARID3A, ARK2C, ARL3, ARL8A, ARL8B, ARPC5, ARRDC1, ARX, ASAH1, ASF1B, ASPHD1, ASRGL1, ASS1, ATG3, ATG7, ATOH8, ATP10D, ATP5MC3, ATP6AP1,
ATP6AP2, ATP6V0E2, ATP6V1B2, ATP8B3, ATXN1, AURKA, AXIN2, AZU1, B2M, B3GNT5, B4GALNT3, B4GALT4, B4GALT5, BAHCC1, BARX1, BASP1, BBS2, BCL11B, BCL2L11, BCL6, BCOR, BCORL1, BEX2, BHLHE40, BICDL1,
BIK, BLVRA, BMP8A, BMP8B, BMPR1A, BNC2, BRME1, BSDC1, BTBD6, BTG1, C15orf62, C19orf38, C1orf162, C1orf198, C1orf216, C1orf226, C2CD2, C3orf18, C5AR1, C8G, CAB39L, CACNA1H, CALHM2, CALM1, CALM3,
CAMK1, CAMK2D, CAMKV, CAP1, CAPN2, CAPN5, CARD19, CASK, CASTOR1, CATSPER2, CBFA2T2, CBR1, CBX4, CBX7, CC2D1B, CCDC154, CCDC78, CCDC85C, CCDC92, CCDC93, CCL3L1, CCL5, CCN3, CCNA1, CCNB1,
CCNB2, CCNO, CCSAP, CD163L1, CD1D, CD276, CD300C, CD300LF, CD36, CD4, CD63, CD69, CD82, CD93, CD99L2, CDA, CDC20, CDC25B, CDC42EP3, CDCA7L, CDCA8, CDH24, CDK11B, CDK14, CDK20,
CDK5RAP2, CDKN2A, CDKN2B, CDKN2D, CDKN3, CDON, CDR2, CDR2L, CDYL2, CEACAM6, CEBPA, CEBPE, CEBPG, CENPI, CEP89, CERCAM, CERS1, CES1, CFAP119, CFH, CHAMP1, CHMP1B, CHPF, CHRFAM7A, CHST2,
CHSY1, CIB1, CIC, CIDEB, CITED2, CITED4, CKAP4, CKS1B, CLASP1, CLCC1, CLCF1, CLCN5, CLEC12A, CLEC12B, CLEC1B, CLEC2A, CLEC3B, CLEC5A, CLIP3, CLK3, CLMB, CLSTN1, CLTCL1, CLU, CLYBL,
CMTM7, CNFN, CNIH3, CNIH4, CNKSR3, CNN2, CNNM4, CNPY4, CNRIP1, CNTNAP4, COL4A1, COL4A2, COL7A1, COL9A2, COLQ, COMMD3, COMMD3-BMI1, COMMD6, COPA, COPB2, CORO1A, CORO2A, COX5B, COX8C, CPM,
CPNE7, CPNE9, CPQ, CPVL, CR1, CRACDL, CRACR2B, CRAT, CREM, CRISPLD2, CRTC1, CRYBG1, CRYBG3, CRYL1, CSF2RA, CSF3R, CSGALNACT1, CSGALNACT2, CSRNP1, CST7, CSTA, CSTB, CTNNAL1, CTPS2, CTSA,
CTSD, CTSG, CTSO, CTSZ, CUEDC1, CUZD1, CX3CR1, CXCL16, CXCR4, CYB5A, CYBRD1, CYP11B1, CYP2E1, CYP46A1, CYP4V2, CYP51A1, CYRIA, CYS1, CYTH2, CYTH3, DACT1, DAGLA, DAZAP2, DBI, DCAF6,
DCBLD2, DCST1, DCST2, DCXR, DDOST, DENND1A, DENND2D, DENND3, DENND5A, DGAT2, DGKD, DGKG, DGKH, DHDDS, DHX34, DIRAS1, DISC1, DISP3, DLK1, DLK2, DLL1, DLX1, DLX2, DMPK, DMWD,
DMXL2, DNAH1, DNAJA4, DNAJB5, DNAJC15, DNAJC5, DNMT1, DOCK10, DOCK6, DOCK9, DOK3, DOP1B, DPEP1, DPH3, DPYD, DPYSL3, DRC4, DRC8, DST, DYNC1I2, DYNLT1, DYNLT3, DYSF, DZIP1L, E2F2,
E2F8, EBF3, ECE1, ECH1, ECM1, EDEM1, EDEM2, EEPD1, EFR3B, EGFL7, EGLN1, EHHADH, EIF4E3, EIF5A2, ELANE, ELF4, ELFN1, ELMO2, ELOVL3, EMC1, EMILIN2, EML1, EML6, EMP3, ENC1,
ENOX2, EPAS1, EPG5, EPHB6, EPHX1, EPOR, EPS15L1, ERFE, ERLIN1, ERN1, ERRFI1, ESAM, ESPL1, ESYT3, ETHE1, ETV5, EVI2B, EVI5L, EXO5, EZR, F11R, F13A1, F8, F8A1, FA2H,
FABP6, FAM114A1, FAM135A, FAM135B, FAM20C, FAM222A, FAM24B, FAM50A, FAM81A, FBXL16, FBXO10, FBXO25, FBXO6, FCER1G, FCER2, FCGR2A, FCGR2B, FCN1, FECH, FERMT1, FGD1, FGR, FIBCD1, FIG4, FLCN,
FLNA, FLNB, FLOT2, FLRT1, FLVCR2, FMNL2, FN1, FNDC10, FNDC3B, FNDC7, FOSL2, FOXC1, FOXD1, FOXF1, FOXN4, FOXO1, FOXO3B, FOXO6, FRMD3, FRY, FUCA1, FUCA2, FUT4, FUT7, FZD1,
GAB2, GABPB2, GADD45B, GAK, GALC, GALE, GALNS, GALNT14, GALNT2, GALNT3, GALNT6, GALP, GARRE1, GAS1, GAS7, GATA6, GATM, GCHFR, GCLC, GDI1, GDPD5, GFI1, GFPT1, GGA2, GIPR,
GJA3, GJB2, GLB1, GLCCI1, GLG1, GLIPR2, GLIS1, GLIS2, GLMN, GLMP, GLUL, GLYAT, GM2A, GMIP, GNA11, GNAZ, GNG7, GNPDA1, GNS, GOLGA2, GOLGA7B, GOLGA8O, GOLM1, GPC1, GPCPD1,
GPNMB, GPR132, GPR153, GPR157, GPR160, GPR176, GPR183, GPR35, GPRIN3, GPT2, GRAMD1B, GRAMD4, GREB1, GRIK3, GRIN2D, GRIPAP1, GRK3, GRK5, GSR, GTF3C1, GTSF1, GUCY1A2, GUSB, GYG1, GZF1,
H1-10, H2AC25, H2AZ2, H2BK1, H4C15, H6PD, HAAO, HADHA, HADHB, HAGHL, HAL, HAT1, HBEGF, HBP1, HCK, HCLS1, HCST, HDAC11, HDAC6, HECA, HEG1, HELZ2, HEMK1, HENMT1, HERC5,
HES4, HEXB, HIP1, HLA-A, HMGB2, HMGCL, HMGN2, HMOX1, HNRNPC, HOMER2, HOMER3, HOOK3, HOXA11, HOXA13, HPCAL1, HPS1, HPSE, HRH2, HS1BP3, HS3ST2, HSBP1L1, HSDL1, HSPA1A, HTATIP2, IAH1,
ICAM1, ICAM5, ICOSLG, ID2, IDH1, IDH2, IER5L, IFFO2, IFI27L2, IFI30, IFI6, IFT52, IGBP1, IGF1R, IGF2BP3, IGF2R, IGFBP7, IGSF3, IL10RA, IL10RB, IL13RA1, IL15, IL17RA, IL17RD, IL31RA,
IL32, IL4R, IL6R, IMPA2, IMPACT, INAVA, ING1, INKA2, INPP4A, INSIG1, INSIG2, INSM1, INSR, IQCJ-SCHIP1, IQGAP1, IQGAP3, IQSEC2, IRAK2, IRF2BP2, IRF5, IRF7, IRF8, IRGQ, IRS1, IRS2,
ISL2, ITGA3, ITGA4, ITGA5, ITGA6, ITGA7, ITGAL, ITGAX, ITGB1, ITGB2, ITIH4, ITM2C, ITPKA, ITPR3, ITPRIP, ITSN1, IVNS1ABP, JADE2, JAZF1, JUN, KANK2, KATNAL1, KAZN, KBTBD11, KCNAB2,
KCND1, KCNE3, KCNE5, KCNG1, KCNN2, KCNQ1, KCTD13, KCTD21, KCTD7, KDM4A, KDM4B, KDM7A, KHNYN, KIAA0319L, KIAA0513, KIF16B, KIF17, KIF1B, KIF21A, KIF21B, KIF23, KIF2C, KIF3B, KIF4A, KIF5C,
KIFC1, KLF15, KLF2, KLF4, KLHL21, KLHL35, KLHL7, KLKB1, KLRF2, KPNA2, KREMEN1, KRTAP16-1, L3MBTL1, LACTB, LAIR1, LAMA5, LAMC1, LAMP1, LAMP5, LAPTM5, LASP1, LASP1NB, LDLR, LFNG, LGALS1,
LGALS12, LGALS3, LGALS9C, LHX2, LHX6, LILRA1, LILRA2, LILRA6, LILRB1, LIN7B, LMNA, LMO1, LMO7, LONRF3, LPXN, LRCH1, LRFN3, LRIG1, LRMDA, LRP3, LRP8, LRPAP1, LRRC20, LRRC25, LRRC37A3,
LRRFIP1, LSM14B, LTBP4, LY75-CD302, LYG1, LYST, LYZ, MAD1L1, MAFB, MAGED1, MAGED4, MALSU1, MAMLD1, MAN2A2, MAN2B1, MAN2B2, MANBA, MAP3K12, MAP3K15, MAP3K21, MAP3K5, MAP4K4, MAP7D3, MAPK14, MAPK8IP2,
MAPKAPK2, MAPT, MARCHF2, MARCO, MAST2, MAST3, MBNL1, MBTPS1, MCEMP1, MCIDAS, MCM6, MCM8, MCTP1, MCUB, MDGA1, MDH1, MEF2D, MEFV, MEGF9, MEIS1, MEIS3, MERTK, METRN, METRNL, MFSD2A,
MFSD6, MGAM, MGAT4B, MGAT5, MGLL, MGST1, MGST3, MICALL2, MICOS10, MID1IP1, MIDN, MKNK1, MKNK2, MKRN1, MKRN2, MMP28, MNDA, MOSPD3, MOV10, MPC1, MPO, MPP7, MPZ, MPZL1, MRAS,
MRC2, MROH1, MRPS33, MS4A3, MSL3B, MSRB3, MT1E, MT1G, MT2A, MTARC2, MTFR1L, MTM1, MTMR14, MTURN, MUSK, MVB12B, MVP, MX2, MXRA7, MYBPC3, MYBPH, MYCBP2, MYD88, MYDGF, MYH9,
MYL12A, MYL6, MYLIP, MYLK2, MYO10, MYO1F, MYO5A, MYO7A, MYO9B, MYOF, MYRF, MYT1, NAAA, NACC2, NAGK, NANOS3, NAPSA, NAV2, NBPF10, NBPF11, NBPF12, NBPF14, NBPF15, NBPF19, NBPF20,
NBPF26, NBPF3, NBPF8, NCALD, NCAM1, NCAPG, NCAPG2, NCEH1, NCF1, NCF2, NCK2, NCKAP1L, NDRG1, NDUFA1, NEDD4L, NEK3, NEO1, NEURL1B, NFAM1, NFATC2IP, NFKBID, NHERF1, NHSL2, NIBAN1, NIBAN2,
NKG7, NLRP1, NLRP3, NLRP4, NMNAT2, NMNAT3, NMT2, NNT, NOMO3, NONO, NPAS1, NPC1, NPC2, NPIPB5, NPTN, NPTX2, NPTXR, NQO1, NR1H2, NR2F2, NR3C1, NR4A1, NRBP1, NRGN, NSD2,
NSFL1C, NT5DC3, NTAN1, NUDT16, NUDT19, NUDT7, NUP210, NWD1, NXF3, NXN, NXPE3, NXPH4, OASL, OAT, OAZ1, OCLN, OCRL, ODF2, OGDH, OGG1, OLFML2A, OLFML2B, OLIG1, OPLAH, OPRK1,
OSBPL1A, OSBPL2, OSBPL5, OSTF1, OTULINL, OXER1, P2RX7, P2RY2, P3H1, P4HB, PABIR2, PABIR3, PACSIN3, PAG1, PALLD, PALM2AKAP2, PANK2, PAPLN, PAPSS1, PAQR6, PARD6G, PAX5, PBK, PBXIP1, PCBP3,
PCBP4, PCDHA4, PCDHGA5, PCNA, PCOLCE2, PCSK5, PCYOX1L, PCYT2, PDE1B, PDE8A, PDHA1, PDPK1, PDZD11, PER3, PEX11A, PFKFB3, PFKFB4, PGAP1, PGBD5, PGK1, PGM1, PGM3, PHACTR3, PHKA2, PHLDA2,
PHLDB1, PIGS, PIGT, PIK3AP1, PIK3R3, PIKFYVE, PIMREG, PINK1, PIP4K2C, PIP5K1C, PITPNC1, PITPNM1, PITX1, PIWIL4, PKNOX1, PLA2G15, PLA2G2F, PLAU, PLAUR, PLCB1, PLCB3, PLCD3, PLCG1, PLD2, PLD3,
PLEC, PLEK, PLEKHB2, PLEKHH1, PLEKHN1, PLIN2, PLIN3, PLIN4, PLOD1, PLOD3, PLP2, PLPP3, PLPPR2, PLPPR3, PLTP, PLXNA3, PLXNC1, PMM1, PNMA1, PNPLA1, PNPLA2, PNPLA8, POC1A, PODXL, PODXL2,
POFUT1, POLGARF, POLN, POMZP3, PON2, POU4F1, PPARD, PPARG, PPARGC1A, PPFIA1, PPFIBP2, PPIA, PPIC, PPM1B, PPM1J, PPP1R14C, PPP1R21, PPP1R26, PPP1R27, PPP2R2B, PPP3R1, PRAF2, PRAM1, PRC1, PRDX2,
PREX1, PRKCB, PRKCD, PRKCSH, PRNP, PROK2, PRSS12, PRSS51, PRTN3, PRXL2B, PSEN2, PSMC2, PSMD10, PSMF1, PSRC1, PSTPIP1, PTGER2, PTGER4, PTGES2, PTK6, PTMS, PTPDC1, PTPRA, PTPRE, PTPRG,
PTPRH, PTPRJ, PTPRU, PTX3, PXK, PYGB, PYGL, QNG1, QSOX1, RAB11FIP1, RAB1A, RAB20, RAB27A, RAB31, RAB32, RAB37, RAB3D, RAB44, RAB4B, RAB9A, RALGAPA2, RALGPS1, RALY, RAP1GAP2, RAPGEF1,
RARG, RASA3, RASAL3, RASD2, RASSF2, RASSF4, RBBP7, RBKS, RBM38, RBMS1, RCBTB1, RCBTB2, RCCD1, RECQL, REEP5, RENBP, REPS2, RERE, RETREG1, RFX2, RFX8, RGS12, RGS2, RHOBTB1, RHOBTB2,
RHOC, RHOU, RHPN2, RIBC2, RIMBP3, RIMKLB, RIN1, RIPK3, RMND5B, RNASE2, RNASE3, RNASE4, RNASEH1, RNASEH2A, RNASEL, RNASET2, RNF113A, RNF175, RNF19A, RNF19B, RNF227, RNF24, RNF4, RNF40, RORB,
RPA3, RPS6KA2, RRAGC, RRAGD, RRAS, RRM2, RSPH3, RTL6, RTL8A, RTL8C, RTN4, RUNX2, RUSC2, RUSF1, RXRA, S100A10, S100A11, S100A4, S100A6, S100A8, S100A9, S100P, S1PR3, SACK1D, SACK1F,
SAE1, SARM1, SASH1, SATB2, SBF2, SBK1, SCARF2, SCART1, SCD5, SCML1, SCN8A, SCO2, SCPEP1, SDC4, SDK1, SEC23B, SEC24D, SELENOS, SEMA4A, SEMA4C, SEMA6A, SEPTIN10, SEPTIN3, SERINC2, SERPINA1,
SERPINB10, SERPINB2, SERPINB8, SERTAD2, SEZ6L2, SFMBT2, SFTPA2, SFXN3, SGK1, SH2D3C, SH3BGRL3, SH3BP5, SH3KBP1, SH3PXD2A, SHANK1, SHC1, SHC3, SHCBP1, SHKBP1, SHOX2, SIAE, SIGLEC7, SIGLEC9, SIPA1L2, SIRPA,
SIRPB1, SIRPB2, SIRT2, SIRT7, SLAIN1, SLC10A3, SLC15A2, SLC18A2, SLC1A4, SLC22A16, SLC22A4, SLC23A1, SLC25A12, SLC25A23, SLC25A29, SLC25A37, SLC25A44, SLC25A46, SLC26A6, SLC26A9, SLC31A2, SLC35E1, SLC35F3, SLC35F6, SLC37A2,
SLC38A1, SLC38A10, SLC38A12, SLC39A13, SLC41A1, SLC41A2, SLC44A1, SLC4A11, SLC66A2, SLC66A3, SLC67A1, SLC6A8, SLC9A5, SLC9D1, SLCO3A1, SLCO4C1, SLFN11, SLFN13, SLFN5, SLPI, SMAD3, SMAD7, SMARCD3, SMC1B, SMIM10,
SMIM14, SMPDL3A, SNN, SNRPN, SNTB1, SNTB2, SNX33, SOAT1, SOBP, SORCS2, SORL1, SOWAHC, SOWAHD, SOX13, SPA17, SPAG5, SPAG6, SPC25, SPINT1, SPOCK1, SPON2, SPRY2, SPRY4, SPSB1, SPTAN1,
SPTB, SPTBN4, SQOR, SQSTM1, SRCIN1, SRGAP2, SRGN, SRPX, SSH3, SSR2, SSTR5, ST3GAL1, ST3GAL5, ST3GAL6, ST6GALNAC3, STAC, STEAP1, STK35, STK39, STK4, STOX2, STRIP2, STX11, STX1A, STX3,
STXBP1, STXBP5L, STYXL1, SUCLG2, SUCNR1, SULT1A1, SUMF2, SUN1, SUN2, SV2B, SYAP1, SYCE2, SYK, SYN2, SYNE3, SYNGR1, SYTL3, TACC3, TAF1, TAF7, TAOK2, TARS3, TAX1BP1, TBC1D10B, TBC1D16,
TBC1D2, TBC1D20, TBC1D4, TBC1D8, TBC1D9, TBL1X, TBXA2R, TCF7, TCFL5, TCHH, TDRD7, TDRKH, TENT5A, TENT5C, TES, TESK2, TEX2, TFDP1, TGFA, TGFB1I1, TGFBR2, TGFBR3L, TGIF1, TGM5, THBD,
THBS4, THEMIS2, TIMP1, TIMP2, TK2, TLE2, TLE4, TLE6, TLN2, TLR2, TLR4, TMCC2, TMCO4, TMEM106B, TMEM120A, TMEM121B, TMEM127, TMEM128, TMEM132B, TMEM18, TMEM187, TMEM216, TMEM243, TMEM255B, TMEM266,
TMEM38A, TMEM42, TMEM63C, TMEM71, TMOD2, TMSB10, TMSB4X, TMTC2, TMX4, TNFRSF12A, TNFRSF14, TNFRSF19, TNFRSF1B, TNFSF13B, TNS3, TOM1, TOMM7, TOX4, TP53I11, TP53INP2, TPBG, TPCN1, TPM1, TPM4, TPP2,
TPRG1L, TPSAB1, TPST1, TPX2, TRA2A, TRAF3IP3, TRAK1, TRERF1, TRIM36, TRIM46, TRIM62, TRIOBP, TRPM4, TSC22D3, TSG101, TSHZ3, TSNAX, TSPAN14, TSPAN18, TSPAN2, TSPAN33, TTC12, TTC7A, TTF2, TTL,
TTYH3, TUBA1A, TUBA4A, TUBB2A, TUBB2B, TUBB3, TUBB4B, TUBGCP3, TUFT1, TWF2, TWIST2, TWSG1, TXNIP, TXNRD3, TYROBP, UACA, UAP1L1, UBAC2, UBE2A, UBE2E2, UBE2S, UBL4A, UBL5, UBOX5, UBTD1,
UBXN10, UGGT2, ULBP2, UNC13B, UNC5A, UNC5C, UNC79, UNC93B1, UQCC5, UROC1, USP4, USP48, USP51, UXS1, VAMP1, VAMP7, VAT1, VCL, VEGFA, VENTX, VIM, VLDLR, VPS16, VRK3, VWA5A,
VWCE, WAS, WDFY2, WDR26, WDR91, WFDC1, WNK4, WNT6, WWC3, XK, YOD1, YPEL1, YPEL2, ZBTB7B, ZC3H12A, ZC3H13, ZCCHC24, ZDHHC18, ZDHHC2, ZEB2, ZFHX3, ZFP36, ZFP90, ZFP92, ZFYVE28,
ZNF185, ZNF280D, ZNF35, ZNF438, ZNF503, ZNF506, ZNF516, ZNF518B, ZNF536, ZNF555, ZNF557, ZNF575, ZNF606, ZNF608, ZNF665, ZNF669, ZNF703, ZNF77, ZNF804A, ZNF862, ZNG1B, ZSCAN16, ZSWIM4, ZSWIM6, ZSWIM8,
ZXDC, ZYG11A

Down-regulated or lower (662):
ABCB1, ABCC4, ABCD4, ABI3, ACE, ACSL5, ACSM3, ADAM28, ADAMTS14, ADAMTS4, ADCY6, ADGRG5, ADORA2A, ADORA2B, AFAP1L2, AFDN, AFMID, AGPAT4, AKAP6, AKR1B1, ALDH1A1, ALDH1B1, ALDH5A1, ALG8, ANGPTL6,
AP3M2, APBA2, APEX1, APOBEC3H, APOL4, ARHGAP15, ARHGAP20, ARHGEF16, ARHGEF5, ARL14EP, ARMCX3, ARMCX6, ASB9, ASNS, ATF6, ATP10A, ATP6V0A1, ATP6V0A2, ATPAF1, ATXN10, AUTS2, AVPR1B, B4GALNT4, B4GALT6, BACE2,
BCAT1, BCCIP, BCL2L1, BDH2, BEND5, BFSP1, BICD1, BPIFB3, BPIFB4, BTBD3, BTN1A1, BTN3A3, C1QBP, C3AR1, CA2, CABLES1, CACNA2D4, CAPN11, CARD11, CARMIL2, CASKIN2, CASP4, CASS4, CAVIN2, CCDC125,
CCDC34, CCDC86, CCKBR, CCL1, CCNB1IP1, CCND2, CCRL2, CD164, CD200, CD24, CD244, CD34, CD38, CD3E, CD40, CD59, CD74, CD79A, CD81, CDC42SE2, CDCP1, CDK2AP1, CERS4, CFH, CHD7,
CHRAC1, CHST10, CIITA, CIPC, CLDN23, CLEC9A, CLIC5, CLSTN3, CMBL, CMPK2, CMTM3, CNBP, COL23A1, COL24A1, COL27A1, CPA4, CPED1, CPXM1, CRACD, CRISPLD1, CRMP1, CSF2RB, CSTPP1, CTAGE8, CTBP2,
CTNNA1, CTTNBP2, CXCL3, CXXC1, CXXC5, CYP1B1, CYP26B1, DAPK1, DAPK2, DBN1, DBNDD2, DCAF4, DCTD, DDC, DDX19B, DEPTOR, DHX32, DIO2, DIPK1C, DLC1, DNAAF3, DNAJA1, DNAJC12, DNAJC18, DOK5,
DPAGT1, DPH1, DRAM1, DSC3, DUSP4, DYTN, E2F3, E2F7, EBI3, EDA2R, EDIL3, EFNB3, EGFL7, EGLN3, EHD2, EIF4B, ELMO1, EMG1, EMP1, ENOX1, ENPP4, ENTREP2, ENTREP3, EPN2, EPSTI1,
ERAP2, ERG, ETS2, EVC, EXOC6B, EXOSC2, F2R, F2RL1, FAM117A, FAM124B, FAM13A, FAM171A1, FAM171B, FAM216A, FAR2, FASTKD2, FCER1A, FCHSD2, FEV, FGF6, FJX1, FKBP4, FOXA2, FOXL2, FOXL2NB,
FREM1, FRMD1, FRMD4A, FRMD4B, FSCN1, FSD1, FYB1, FYN, GAD1, GALM, GALNT12, GALNT18, GAPT, GASK1B, GATA2, GBP4, GBP5, GDF3, GFI1B, GGT5, GIMAP1, GIMAP2, GIMAP6, GIMAP7, GJA1,
GJA5, GJD3, GLI2, GMPR, GNA14, GNG4, GP1BA, GPA33, GPAT3, GPR17, GPR85, GRAP, GSTM2, GUCY1B1, HAPLN3, HBD, HECA, HEYL, HIC1, HLA-DRB1, HLA-E, HLF, HMGA1, HMGN3, HNRNPA1,
HOXA7, HOXB3, HOXB4, HOXB5, HOXB8, HOXB9, HPGD, HPSE2, HSD17B11, HSD17B7, HSH2D, HSP90AB1, HSPA4, HSPA9, HTR1F, ICA1L, ICAM2, ICOS, IFI35, IFITM1, IFT172, IGF2BP2, IKZF2, IL1B, IL2RB,
IL7R, INA, IQSEC3, IRAG2, IRGM, ISYNA1, ITGA2B, ITM2A, IVD, JCAD, KANK4, KARS1, KAT2A, KBTBD13, KCNJ2, KCTD12, KIAA0040, KIF13A, KIF26A, KIF7, KIFC3, KIT, KLF11, KLHL6, KRT18,
LAPTM4B, LCA5, LCK, LGALS3BP, LHFPL6, LIMK2, LINGO2, LMNB1, LMTK3, LMX1B, LOC102724560, LONP1, LPIN3, LRATD2, LRP12, LRRC27, LRRC32, LRRC4B, LRRN2, LSAMP, MACIR, MACROH2A1, MAN1A1, MAP4K1, MARCKSL1,
MARVELD1, MAST4, MAX, MBOAT2, MCAT, MCOLN2, MDFI, MEGF6, MEIS2, METTL16, MEX3B, MFNG, MICALL1, MLC1, MLKL, MMACHC, MMP12, MMRN1, MPP2, MPPED2, MRM1, MRPL45, MRPS27, MRPS35, MRPS7,
MSI2, MTHFD1L, MTMR2, MTO1, MTSS2, MYC, MYCN, MYH10, MYLK4, MYOT, NAT10, NAT14, NBDY, NCOA7, NCR1, NDUFA10, NDUFAF6, NEFM, NES, NFE2, NFE2L3, NFIB, NINJ2, NIP7, NIPA1,
NKAIN2, NKX2-3, NKX3-1, NLK, NOP16, NOP2, NOVA2, NPRL3, NRROS, NRXN2, NTN1, NTRK3, NTS, NUDT12, NYNRIN, OLFM1, OLFM4, OPHN1, OR2A7, OXR1, P3H2, PA2G4, PACS1, PAICS, PAIP2,
PARD3, PARP14, PARP9, PATZ1, PBX3, PCDH8, PCDH9, PCDHGA11, PDE4D, PDE6G, PDGFA, PDGFC, PDGFD, PDLIM1, PEAR1, PELI1, PEX5, PFAS, PFKM, PGA4, PHACTR1, PHB2, PHKA1, PHLDA3, PIM2,
PIWIL3, PKN3, PLCXD1, PLD4, PLEKHA4, PLEKHG3, PLK2, PLXNA2, PLXNB2, POGLUT2, PPIL1, PPM1F, PRDM16, PRDM8, PRKACB, PRKCQ, PRKD3, PRMT3, PROS1, PRPF38B, PRR29, PRR5L, PRSS2, PRSS21, PRSS23,
PSKH2, PSMA6, PSTPIP2, PTGDR2, PTGER3, PTK2, PYCR1, QPRT, QRSL1, RAB15, RAB38, RAB9B, RALA, RAP1B, RASGRP3, RAVER2, RBM19, RBMS2, RBPMS, RCN1, RGS16, RHAG, RHEX, RHOH, RIPK2,
RIPOR2, ROBO4, RPL4, RPL5, RPL7L1, RPS10-NUDT3, RPS23, RPS6KL1, RRAS2, RSAD2, RTKN, RYR2, S100Z, SAMD14, SAMM50, SAMSN1, SCAMP5, SCARF1, SDCBP, SEC14L3, SELENOP, SELL, SEMA7A, SENP3, SEPTIN11,
SEPTIN6, SERF1A, SERPINB1, SERPINB6, SERPING1, SERTM2, SESN1, SGPP1, SH2D2A, SH3BP4, SH3GL3, SHF, SLA2, SLC12A7, SLC19A2, SLC1A3, SLC25A27, SLC27A2, SLC29A2, SLC2A5, SLC35F2, SLC35G1, SLC38A5, SLC39A14, SLC3A2,
SLC40A1, SLC44A3, SLC46A3, SLC9A7, SLC9B2, SLITRK5, SMAD6, SMIM24, SMIM29, SMYD5, SNX19, SOCS2, SOCS3, SORD, SORT1, SPATA31C2, SPECC1, SPINT2, SPNS2, SPRY1, SRC, SRPRB, SRRD, ST6GALNAC6, ST8SIA6,
STAB1, STARD13, STARD8, STAT5A, STAT5B, STK32B, STON2, STRADB, STXBP6, STYK1, SUSD1, SUSD3, SV2A, SVIP, SVOPL, SYNJ2BP, SYTL4, TACR1, TAGAP, TAL1, TARBP1, TBKBP1, TCEAL9, TCOF1, TEAD4,
TEC, TEK, TESPA1, TEX10, TFCP2L1, TFDP2, TFF3, TFPI, TGIF2, THAP4, THNSL1, THTPA, TIMCC, TLCD5, TM4SF1, TM4SF18, TMEM109, TMEM144, TMEM168, TMEM200A, TMEM217, TMEM51, TMEM92, TMEM97, TMIGD2,
TNFRSF8, TNFSF10, TNFSF8, TNNT1, TNS2, TOX, TP53, TP53I3, TRAF3IP2, TRANK1, TRIB1, TRIM10, TRIM15, TRIM22, TRIM58, TRIP6, TRUB2, TSPAN13, TSPAN7, TSR1, TTC7B, TTLL12, UBASH3A, UBE2D2, UBE2G2,
UBXN8, UMPS, URM1, USP36, USP43, USP44, USP46, VDAC1, VNN2, VOPP1, VWF, WDR12, WT1, YBX3, YES1, ZBTB10, ZBTB16, ZC4H2, ZFAND1, ZFP36L1, ZIC2, ZMAT3, ZNF28, ZNF304, ZNF385A,
ZNF395, ZNF440, ZNF488, ZNF493, ZNF496, ZNF512B, ZNF521, ZNF587B, ZNF607, ZNF792, ZNF823, ZNF827

Gene set: GSE152441,GSE152442 7 V 5 FOLIC ACID HUMAN
Study: GSE152441, GSE152442
